# IGF2BP1

Organism: Homo sapiens
Source: Harmonizome dataset LINCS L1000 CMAP CRISPR Knockout Consensus Signatures
Set type: gene perturbation
Association: gene-gene associations by differential expression of gene A following perturbation of gene B
Measurement: gene expression by L1000 assay

insulin-like growth factor 2 mRNA binding protein 1. This gene encodes a member of the insulin-like growth factor 2 mRNA-binding protein family. The protein encoded by this gene contains four K homology domains and two RNA recognition motifs. It functions by binding to the mRNAs of certain genes, including insulin-like growth factor 2, beta-actin and beta-transducin repeat-containing protein, and regulating their translation. Two transcript variants encoding different isoforms have been found for this gene. [provided by RefSeq, May 2009] (NCBI Entrez Gene Database, 10642)

Increased expression (250):
NFATC3, GAPDH, USP7, PUF60, CTNND1, SYNM, AKR1B10, RET, FABP7, NES, IFI27, ACTG2, DMD, ADGRL2, PBX3, COL4A5, ABCG2, SRPX, IER5, MYBPC1, CEACAM5, NPIPB3, ASCL1, ELF5, ANK2,
DST, ANOS1, CX3CR1, FCGBP, ACTA1, CDH1, CALCA, NEDD9, GPM6B, TNNC1, SFRP1, LY6D, EGR1, OXTR, PTK2, PLAT, HSPA2, CHD7, ANO10, RAB38, AGR2, RNASET2, HPGD, COL21A1, GSDME,
DLK1, CXCL5, SAMD4A, FHOD3, MYH11, ATP2A2, NCALD, OLFML2A, DNAJB6, EDNRB, XIC, FXYD6, CCN2, CRABP1, MFAP2, MPDZ, RAB11FIP1, FABP4, STK10, PIP, PYCARD, IGSF3, SLC39A6, BTG2, NAV2,
LGALS3BP, OAS1, POSTN, SRSF5, MATN2, TTN, CRYAB, MPPED2, PLCE1, NRCAM, IKBKE, ISG15, KRT20, FBLN5, MX1, FGFBP1, C3, RTN2, PIK3CD, AQP3, CHEK2, SETBP1, FMO2, MYOF, CEACAM1,
SCRIB, NFASC, SDC1, TNNC2, MYO6, TENT5A, MAGED2, AHNAK2, PON3, ENTREP1, FBP1, TFF3, CAPN3, SLC17A6, SCNN1B, PLEKHB1, ZC3HAV1, MLPH, PADI2, USP9X, ACTC1, NEBL, JMJD1C, AHCYL2, ABCA1,
AHNAK, AMIGO2, EPB41L3, CALML5, DYNC1H1, NR4A2, BMP2, CADM1, ATP8A1, ADAMTS5, LGALS13, EPN2, SEPTIN10, DES, EEF1D, GNA14, TMEM255A, ECPAS, RRP12, SERPINB4, GOLGA8H, CHGB, JAG1, LYPD3, INAVA,
CSRP1, BCHE, HOMER1, FMOD, OPN3, SCUBE2, RBKS, ACKR3, PDLIM5, SLC12A2, MEF2C, TRIM36, NBEA, CARMIL1, CHP2, SPATS2L, SPRY4, IL36G, LAT2, SPAG1, LPCAT1, COG7, MIA, ALG13, PTPRE,
VCP, DACH1, POLR3G, HSPB8, SLC43A3, CREB3L2, ARMCX2, KRT81, SOX10, MYO1B, MICAL1, DCLK1, CLTB, BHLHE41, LAMA2, TP63, PPP2R3A, AFF1, HERC6, CLDN8, SMPX, COL4A6, TNS1, COPA, GAS2,
KDM6A, LIF, VLDLR, MACF1, TAGLN, ARMCX1, ZNF331, NDRG1, UBR4, HTN1, CAPN6, RUFY2, NLGN4X, GSAP, STK26, CH25H, MTMR11, CA3, DENND2B, SOWAHC, IL20RA, AKR1B1, MGLL, AOPEP, GAREM1,
SLIT2, GPX3, SERPINB3, NFKBIE, PARN, GLS, SRSF6, NSG1, MAGEA4, FLNA, MX2, USP32P2, OLFML3, CRYBG3, KLF4, PLXNA1, NOVA1, FYCO1, PNMA8A, CASQ2, ADAMTSL3, GCNT3, STMN2, IL1A, TMEM131

Decreased expression (249):
ADIRF, SERPINA1, CXCL9, SIRT3, CHI3L1, MAP7, S100A9, NPY, IDO1, MMP9, ANPEP, CHP1, TATDN2, NMU, FGFR3, IGFBP5, GLOD4, ADI1, ZBTB18, CIAO3, CHN2, RPA3, CD40, CXCL11, MXRA7,
ADD3, FPR1, GLUL, HSD11B1, VCAM1, SORD, ALOX5, CXCL13, TNFAIP6, NRGN, PLAAT4, AKAP7, CXCL10, PRKAR2B, RIDA, CHKB, FASN, AKR7A3, COL6A2, PDP1, PCK1, CFB, CNN3, APOBEC3G, S100A8,
MT1M, LYZ, BTF3P11, HTRA1, TSC22D1, POLR2D, ZBTB16, AKR7A2, KRAS, NNMT, RAMP1, DEFA4, IL7R, DCXR, IGFBP2, RCN2, HIRA, SDC2, DNAJA3, SSX2IP, PDGFC, WASF1, GSTM3, HPN, TFPI,
MMD, AKR1C3, FAM117A, ERGIC2, SC5D, SPON2, TEX30, SAP30, GGH, AMDHD2, ACAT2, ALB, TMEM158, RAD23B, SERPINF1, TMT1A, LSM5, LTF, TMEM126B, LGALS2, LCN2, FKBP5, QDPR, ADM, PCYT2,
SLA, ZNF281, TMEM106B, GNG10, OLFM4, TTR, PENK, TPSAB1, ANXA4, CPVL, FYB1, FCER1G, TCEAL9, GNG11, CHN1, CDKN2C, H1-0, CRYM, GCAT, SNAI2, FGG, MRPL13, ENPP2, LOX, LY96,
GUCY1A1, RHOB, RAB13, GUCY1B1, CD2, RNF5, EVI2A, FKBP14, ZDHHC4, STEAP1, SPOCK1, NDUFB5, MYB, S100A12, REG1A, ALG5, CD38, PPP2R3C, ABHD3, CCNB2, GLUD2, BIK, SNAP23, GLUD1, SELENOF,
CENPU, RASGRP1, LYL1, NPC2, EPHX1, PCP4, CBX6, ID1, NPL, GNAS, TBPL1, CEACAM8, COMMD8, AQP9, CCL19, ATP6V0B, WTAP, CST7, PPP3CA, IGSF6, ANO3, RARRES2, PRKCB, CPB1, ACP3,
COL6A1, GSTO1, TPD52L1, THY1, SLC3A1, PARP16, PPP1R16B, ABHD6, CD99, CLGN, DCK, MPC1, SERPINE2, GRB7, RNF141, LSM3, MPC2, SEC23A, ANXA1, EXOSC4, APOM, MUC1, NFE2, SLC6A8, TYROBP,
RPS4Y1, PLAAT3, RRAGC, GUK1, ATP6V1C1, SIKE1, APOA1, ATF1, MGAM, CCDC92, DNAJC15, PDPK1, SNX10, GREM1, PLA2G4A, CD52, GZMB, UAP1, SBF1, CRIP2, PDCD10, C1D, CSRP3, PITPNC1, ALDH1L1,
GPN3, REG1B, RPS27L, TMEM14B, NHS, FCGR2A, CACNA1A, CRK, ANGPTL2, GMPR, TIMP1, CLEC10A, CD200, LILRB2, GNA11, TWF1, PDIA3, CLIC2, ELOVL5, SMURF2, DAXX, DMAC2L, TAX1BP3, EPHA4

Link: https://ncbi.nlm.nih.gov/gene/10642
